Cimaterol
Homo sapiens, Enrichr library LINCS L1000 Chem Pert Consensus Sigs

Set type: genes differentially expressed after treatment with a drug or compound
Resource: https://maayanlab.cloud/sigcom-lincs/#/Download

Up-regulated or higher (245):
AAMDC ABCB4 ABHD17A ACADVL ACP6 ACSL1 ACSS3 ADO AGT AIM2 AKAP7 ALDH1A2 ALDH3A2 ALG8 ALOX5AP AMACR APOBEC3A ARHGAP29 ASCC3 ATP6V1D AZGP1 BATF3 BCHE BEX1 BMI1
CA12 CACNA1D CCDC86 CCL17 CCL4 CCL5 CCR5 CCR7 CD58 CDH2 CDK19 CDKN2C CEACAM1 CHAC1 CHD7 CHL1 CHST12 CHSY1 CLNS1A COL3A1 COL4A5 CRABP2 CROT CRYBG1 CS
CX3CR1 CXCL10 CXCL13 CXCL14 CYBC1 DACH1 DCT DKK1 DLD DNAJA3 DNAJC12 DNTTIP2 DSG1 ECI2 EDNRB ELOVL2 EPB41L3 F12 FABP5 FABP7 FAM110B FASN FCGR3B FEN1 FGR
FLG FLRT3 FOXA1 GAS2 GATA3 GBP1 GIMAP4 GJA1 GNG12 GNLY GPC3 GPR171 GPR65 GRPEL1 GSTA4 GZMA GZMB GZMH HAL HMG20B HOPX HOXA5 HOXB7 HOXC10 HPGD
HS3ST1 HSDL2 IFI44 IFI44L IFI6 IFIT1 IFIT3 IKZF1 IL18RAP IRF4 IRX5 ITGAE ITGAM ITK JMJD6 KCNN2 KLRK1 KRT1 KRT10 KRT2 KRT23 LAMB1 LCE2B LCP1 LCP2
LRP4 LRRC17 LRRN3 LYPD1 MAF MAP3K8 MAPT MB MEX3D MLPH MRPS16 MS4A1 MSX1 MTCL1 MX1 MYBL1 MYBPC1 NAMPT NARS2 NAV3 NEFH NETO2 NKG7 NOVA1 NOX4
NPTX1 NR2F1 NREP NRN1 NSMF OAS1 OXTR PACSIN2 PAK1 PCCB PCP4 PDGFD PDZK1 PEG10 PGAM1 PHACTR1 PIP PIP4K2B PITPNC1 PLAT PLIN2 PLK2 PLXNC1 PMEL POP5
POSTN PPBP PPIF PRF1 PRKAR2B PRPF4 PRR7 PSMB9 PTPRZ1 PTX3 RAD23B RAPGEF4 RASGRP1 REEP1 RIPOR2 RNF167 RNH1 RORA RPF1 RTN2 RTP4 RUNX3 SCG2 SCGB2A2 SCML1
SCO2 SCUBE2 SELENOP SEMA4C SERPINA5 SERPINB2 SERPINB6 SGCB SHOX2 SIRT3 SLC15A2 SLC2A4RG SLC39A6 SLC47A1 SLC6A8 SLC75A1 SNAP25 SNCA SORD SPAG16 STC2 STK10 STUB1 SYT1 TCTA
TFF3 TGFBR3 TLR4 TM7SF2 TMEM158 TNC TOX3 TRIP6 TUBB2A TUBB2B TWIST1 TYMP TYR TYRP1 USP18 USP7 XYLT1 ZIC1 ZNF586 ZNF83

Down-regulated or lower (244):
IARS2 FTH1 PRKCI PRDX4 CNOT4 CTSZ CSGALNACT2 RAP2A CTSS TIMM17B ARNT2 TDRD12 BHLHE41 FOSB DPYSL2 TPSB2 ZFP36 NPTX2 TSC22D1 CLIP3 ADA2 HHEX CXCL2 SPRR3 MN1
TMEM14B POLR2I CSTB TNS3 GALNT7 PRODH SPTBN1 LEFTY1 C1S ELF3 DEPTOR GUCY1A1 GFOD1 SCG5 ATP2A3 MAP7 ITM2C FIS1 CHP1 LEPR SLC31A2 GREM1 MYH11 ST3GAL5 SERPINB1
FUCA1 PPP1R3C FXYD5 SLC1A1 JUNB KRT7 ZSCAN18 AOC1 NEK2 LAMC2 SFRP4 GPX3 SLC7A7 AKR1B10 NUPR1 CSGALNACT1 SOX17 TRIB3 PAPSS2 MYOF DSP TM9SF3 VSIG4 AFF1 PDE1A
EMILIN1 PLTP MUC16 GPNMB EPCAM TRIM29 DMBT1 MYO5C ADAMDEC1 ATRAID VAMP8 SIK1 OLFM4 ZNF423 AREG TUBB6 ALDH2 PIAS2 LTBP2 CHST15 HERPUD1 TMBIM1 CDH1 INSIG1 KRT19
FAM107A CHD4 EIF4G1 NR4A1 PEG3 DUSP1 NINJ2 FXYD6 SLC4A4 KIF14 COL14A1 WWC2 CPT1A MFAP5 PPP2CB DYNC1I1 PDCD4 CYCS FGFR1 MT1M GSDME IGF2BP3 DEPP1 EIF3A APLP2
TGFA MGST3 TPSAB1 KLF6 BIK FZD5 TFCP2L1 FBXO11 GAS6 LAMTOR3 MMP9 LMBRD1 ST18 CD34 RNF138 DYRK4 RGCC RIPK2 REG1A MBOAT2 PERP SLC30A1 FKBP4 NT5C2 GALNT3
HGSNAT PER2 MICAL2 RNF130 FILIP1L PROM1 JUP ANXA3 SLC39A8 GSTO1 FAM171A1 DSG3 MLF1 CFD WNK1 ARHGAP22 DSE VPS13C FOLR1 ESRP1 ALDOB ANXA1 ADIRF UGP2 XK
IFRD2 PFDN4 CD163 SERINC5 TOB1 CTSB PLSCR3 MT1F GPRC5A SERPING1 MSLN CD40 ZFP36L2 PCK1 TNS1 ATF3 EFNA1 LHFPL2 CLDN7 MPO ZNF165 PLA2G2A SEC31A PSCA SFRP1
ANPEP LRP12 NT5E CYBRD1 ACVR1B ELF1 IL1R1 KLF5 SH3YL1 ANO1 INAVA CYP1B1 KRT8 PABPC3 TEX10 CD52 C7 STEAP3 SQLE TPPP3 PKP2 FECH UPF3A ERG RAPGEF2
CRABP1 LZTFL1 ACAN WASHC4 ITM2A ODC1 PDGFC GPX2 SCD SPINT2 KCNN4 COL6A2 NCOA3 S100P WDR7 TSPYL5 NCOA6 YPEL5 GOLIM4
